# BAY1125976_NCI-H2030

Organism: Homo sapiens
Source: Harmonizome dataset Tahoe Therapeutics Tahoe 100M Perturbation Atlas
Set type: drug perturbation
Association: gene-drug perturbation associations by differential expression of gene following drug perturbation
Measurement: gene expression by RNA-seq

BAY1125976 perturbation in NCI-H2030 cell line (Tahoe Therapeutics)

Increased expression (100):
HSP90AB1, HSP90AA1, PM20D1, HSP90B1, MYH9, TPM3, PPP1R15A, HSPA5, TPI1, NPM1, RPL3, ASPH, NAP1L1, HNRNPA2B1, HNRNPA1, PLOD2, RPL26, RPL23, RPL18, HYOU1, TMSB10, RPS12, RPL17-C18orf32, RPL4, RPS3,
YWHAZ, HNRNPU, FGB, HSPA8, DNAJC5, CRIM1, PLEC, SPTBN1, EIF4A1, SMOC1, MYL6, PDIA3, RPS17, RPS15A, SYNCRIP, HNRNPH1, CTNNB1, H1-2, RNASE1, NR4A2, SET, SRRM1, RPL13A, SIK3, ZSWIM6,
CCT5, RPS19, RPL7, ANXA1, RPS4Y1, CSDE1, CLU, NUMA1, CALR, SKP1, CUL3, PRRC2C, DDIT4, RPS18, AHR, EIF4G1, EEF2, SON, RAD21, RSRC2, SRRM2, RPL37A, FAM107B, CYP24A1, EIF4G2,
RBM25, AHNAK, FOS, HSPD1, NAMPT, BRD2, EIF3A, PFDN2, GPX4, EEF1G, APLP2, HNRNPH3, NACA, HNRNPM, FOSB, HNRNPC, RNF145, PABPN1, RACK1, RPL36, NFE2L1, ARIH1, ANP32A, PTMS, NFKBIA

Decreased expression (100):
GAPDH, IGF2, ERO1A, ROBO2, THSD4, VIM, TM4SF1, PITPNC1, GRAMD1B, ACTG1, DOCK4, POTEF, CMIP, FTH1, FTL, MT2A, PDE4D, RPL35A, EGR1, IGFBP3, TXNRD1, MCL1, S100A10, PYGL, RPS21,
MTHFD1L, OSMR, FMNL2, SHANK2, AK1, P4HB, RPS23, HLA-B, DOCK5, RPS15, IER3, TPM4, TFPI, ERBIN, ITGA2, MAP3K20, SRGAP1, RPS13, PFN1, MAP1LC3B, BICC1, CSGALNACT1, ATP5F1B, USP34, RAD51B,
SAMD4A, SVIL, KCNMA1, POLR2A, BABAM2, MAML3, ARPC2, HDAC9, TBC1D8, VPS13B, RPS29, AP2B1, NDRG1, NAV3, TTC28, MKLN1, PABPC1, ARHGEF28, SNX9, KPNB1, GLIS3, CXCL8, RPL38, CFLAR, IGFBP4,
SPIRE1, UBASH3B, PPIB, RASAL2, CFDP1, NRG1, GBE1, ZBTB20, GSK3B, ZEB1, UBC, HMGA1, RAB31, IL6, RHOA, TPT1, SIPA1L1, DHRSX, PCNX4, HMOX1, CYP1B1, RPS8, CUX1, FNDC3B, NPC1
